# CRCGN011_HEPG2_24H:G09

Organism: Homo sapiens
Source: Harmonizome dataset Carcinogenome Chemical Perturbation Carcinogenicity Signatures
Set type: small molecule perturbation
Association: gene-small molecule perturbation associations by differential expression of gene following small molecule perturbation
Measurement: gene expression by L1000 assay

fd & c blue no. 2 10.0 um perturbation at 24 h in HEPG2 (Carcinogenome)

Increased expression (24):
- CYCS (cytochrome c, somatic)
- ABCC5 (ATP binding cassette subfamily C member 5)
- PPARG (peroxisome proliferator activated receptor gamma)
- NOTCH1 (notch receptor 1)
- CEBPZ (CCAAT enhancer binding protein zeta)
- MYLK (myosin light chain kinase)
- C2CD2 (C2 calcium dependent domain containing 2)
- NUDT9 (nudix hydrolase 9)
- GSTZ1 (glutathione S-transferase zeta 1)
- DNAJB2 (DnaJ heat shock protein family (Hsp40) member B2)
- ATP11B (ATPase phospholipid transporting 11B (putative))
- FPGS (folylpolyglutamate synthase)
- TIAM1 (TIAM Rac1 associated GEF 1)
- VGLL4 (vestigial like family member 4)
- GARRE1 (granule associated Rac and RHOG effector 1)
- RNF167 (ring finger protein 167)
- PHKA1 (phosphorylase kinase regulatory subunit alpha 1)
- KLHL9 (kelch like family member 9)
- GPATCH8 (G-patch domain containing 8)
- COQ8A (coenzyme Q8A)
- CAB39 (calcium binding protein 39)
- HBB (hemoglobin subunit beta)
- HBA1 (hemoglobin subunit alpha 1)
- CRIPTO3 (cripto, EGF-CFC family member 3)

Decreased expression (15):
- PPP2R5E (protein phosphatase 2 regulatory subunit B'epsilon)
- CNDP2 (carnosine dipeptidase 2)
- HSD17B11 (hydroxysteroid 17-beta dehydrogenase 11)
- LDHD (lactate dehydrogenase D)
- DNM1L (dynamin 1L)
- IARS2 (isoleucyl-tRNA synthetase 2, mitochondrial)
- DHRS7 (dehydrogenase/reductase 7)
- GNAS (GNAS complex locus)
- OXA1L (OXA1L mitochondrial inner membrane insertase)
- ADI1 (acireductone dioxygenase 1)
- PRPF4 (pre-mRNA splicing tri-snRNP complex factor PRPF4)
- TBC1D31 (TBC1 domain family member 31)
- WASHC4 (WASH complex subunit 4)
- NR2C2 (nuclear receptor subfamily 2 group C member 2)
- FBXO7 (F-box protein 7)
